Pimozide_A-427
Homo sapiens, Harmonizome dataset Tahoe Therapeutics Tahoe 100M Perturbation Atlas

Pimozide perturbation in A-427 cell line (Tahoe Therapeutics)

Set type: drug perturbation
Association: gene-drug perturbation associations by differential expression of gene following drug perturbation
Measurement: gene expression by RNA-seq

Increased expression (100):
- EEF1G (eukaryotic translation elongation factor 1 gamma)
- EEF2 (eukaryotic translation elongation factor 2)
- PCBP2 (poly(rC) binding protein 2)
- RRM2 (ribonucleotide reductase regulatory subunit M2)
- ERC1 (ELKS/RAB6-interacting/CAST family member 1)
- IMMP2L (inner mitochondrial membrane peptidase subunit 2)
- SCD (stearoyl-CoA desaturase)
- ASPH (aspartate beta-hydroxylase)
- HMGA2 (high mobility group AT-hook 2)
- ROBO2 (roundabout guidance receptor 2)
- USP34 (ubiquitin specific peptidase 34)
- WNK1 (WNK lysine deficient protein kinase 1)
- EHBP1 (EH domain binding protein 1)
- YAP1 (Yes1 associated transcriptional regulator)
- ANKRD17 (ankyrin repeat domain 17)
- AGAP1 (ArfGAP with GTPase domain, ankyrin repeat and PH domain 1)
- SPATS2 (spermatogenesis associated serine rich 2)
- CCNL1 (cyclin L1)
- MBD5 (methyl-CpG binding domain protein 5)
- UAP1 (UDP-N-acetylglucosamine pyrophosphorylase 1)
- KDM4C (lysine demethylase 4C)
- ANKRD12 (ankyrin repeat domain 12)
- NHSL1 (NHS like 1)
- UBC (ubiquitin C)
- PPP6R3 (protein phosphatase 6 regulatory subunit 3)
- ERO1A (endoplasmic reticulum oxidoreductase 1 alpha)
- HSP90AB1 (heat shock protein 90 alpha family class B member 1)
- CNOT1 (CCR4-NOT transcription complex subunit 1)
- GSE1 (Gse1 coiled-coil protein)
- BIRC6 (baculoviral IAP repeat containing 6)
- APLP2 (amyloid beta precursor like protein 2)
- HSP90AA1 (heat shock protein 90 alpha family class A member 1)
- PDGFC (platelet derived growth factor C)
- HERC4 (HECT and RLD domain containing E3 ubiquitin protein ligase 4)
- PARD3 (par-3 family cell polarity regulator)
- GAPDH (glyceraldehyde-3-phosphate dehydrogenase)
- SMYD3 (SET and MYND domain containing 3)
- INTS6 (integrator complex subunit 6)
- RAD51B (RAD51 paralog B)
- VTI1A (vesicle transport through interaction with t-SNAREs 1A)
- ARID1A (AT-rich interaction domain 1A)
- ARID1B (AT-rich interaction domain 1B)
- RCOR1 (REST corepressor 1)
- P4HB (prolyl 4-hydroxylase subunit beta)
- TRIO (trio Rho guanine nucleotide exchange factor)
- PRKCE (protein kinase C epsilon)
- SEMA3C (semaphorin 3C)
- ZNF207 (zinc finger protein 207)
- CEP192 (centrosomal protein 192)
- EPHA6 (EPH receptor A6)
- KMT2D (lysine methyltransferase 2D)
- CCN2 (cellular communication network factor 2)
- EPHA5 (EPH receptor A5)
- WWOX (WW domain containing oxidoreductase)
- GABARAPL1 (GABA type A receptor associated protein like 1)
- POTEF (POTE ankyrin domain family member F)
- PHLDA1 (pleckstrin homology like domain family A member 1)
- NR5A2 (nuclear receptor subfamily 5 group A member 2)
- UBAP2 (ubiquitin associated protein 2)
- NUP58 (nucleoporin 58)
- HNRNPA1 (heterogeneous nuclear ribonucleoprotein A1)
- TENM3 (teneurin transmembrane protein 3)
- DENND5A (DENN domain containing 5A)
- DSCAM (DS cell adhesion molecule)
- FXR1 (FMR1 autosomal homolog 1)
- NONO (non-POU domain containing octamer binding)
- LRBA (LPS responsive beige-like anchor protein)
- UBR4 (ubiquitin protein ligase E3 component n-recognin 4)
- CTNNA1 (catenin alpha 1)
- TRA2B (transformer 2 beta homolog)
- DIP2B (DIP2 acetate--CoA ligase B (putative))
- STIP1 (stress induced phosphoprotein 1)
- FLNA (filamin A)
- MED13L (mediator complex subunit 13L)
- AUTS2 (activator of transcription and developmental regulator AUTS2)
- HMGA1 (high mobility group AT-hook 1)
- EGR1 (early growth response 1)
- PGK1 (phosphoglycerate kinase 1)
- ZNF292 (zinc finger protein 292)
- PHF21A (PHD finger protein 21A)
- KSR2 (kinase suppressor of ras 2)
- PUM2 (pumilio RNA binding family member 2)
- MGAT4C (MGAT4 family member C)
- BRD2 (bromodomain containing 2)
- PHC3 (polyhomeotic homolog 3)
- EXOC4 (exocyst complex component 4)
- KCMF1 (potassium channel modulatory factor 1)
- CCSER1 (coiled-coil serine rich protein 1)
- ZNF638 (zinc finger protein 638)
- IGF2BP3 (insulin like growth factor 2 mRNA binding protein 3)
- HSPA9 (heat shock protein family A (Hsp70) member 9)
- NBAS (NBAS subunit of NRZ tethering complex)
- BABAM2 (BRISC and BRCA1 A complex member 2)
- REV3L (REV3 like, DNA directed polymerase zeta catalytic subunit)
- YEATS2 (YEATS domain containing 2)
- TNRC18 (trinucleotide repeat containing 18)
- RERE (arginine-glutamic acid dipeptide repeats)
- KDM6A (lysine demethylase 6A)
- CLDND1 (claudin domain containing 1)
- MTCL1 (microtubule crosslinking factor 1)

Decreased expression (100):
- VIM (vimentin)
- TMSB10 (thymosin beta 10)
- AREG (amphiregulin)
- SEMA3A (semaphorin 3A)
- STARD4 (StAR related lipid transfer domain containing 4)
- FTL (ferritin light chain)
- MYL12B (myosin light chain 12B)
- CUBN (cubilin)
- ALDH1A1 (aldehyde dehydrogenase 1 family member A1)
- CELF2 (CUGBP Elav-like family member 2)
- PTMA (prothymosin alpha)
- TPT1 (tumor protein, translationally-controlled 1)
- EIF1 (eukaryotic translation initiation factor 1)
- BIRC3 (baculoviral IAP repeat containing 3)
- PDE4D (phosphodiesterase 4D)
- ARL6IP1 (ARL6 interacting reticulophagy regulator 1)
- CALM2 (calmodulin 2)
- RPS24 (ribosomal protein S24)
- NAP1L1 (nucleosome assembly protein 1 like 1)
- RPL35A (ribosomal protein L35a)
- AHNAK (AHNAK nucleoprotein)
- SMURF2 (SMAD specific E3 ubiquitin protein ligase 2)
- IFIH1 (interferon induced with helicase C domain 1)
- BIRC2 (baculoviral IAP repeat containing 2)
- KLF6 (KLF transcription factor 6)
- CLDN1 (claudin 1)
- CCT4 (chaperonin containing TCP1 subunit 4)
- RPL31 (ribosomal protein L31)
- RPS8 (ribosomal protein S8)
- LMO7 (LIM domain 7)
- RPL19 (ribosomal protein L19)
- EDN1 (endothelin 1)
- TXNRD1 (thioredoxin reductase 1)
- RPS3 (ribosomal protein S3)
- RPL26 (ribosomal protein L26)
- RPS6 (ribosomal protein S6)
- RPLP1 (ribosomal protein lateral stalk subunit P1)
- DST (dystonin)
- CENPF (centromere protein F)
- RPL34 (ribosomal protein L34)
- CDK6 (cyclin dependent kinase 6)
- DLC1 (DLC1 Rho GTPase activating protein)
- KPNB1 (karyopherin subunit beta 1)
- RPLP0 (ribosomal protein lateral stalk subunit P0)
- RPL12 (ribosomal protein L12)
- RPS12 (ribosomal protein S12)
- RSL1D1 (ribosomal L1 domain containing 1)
- CCND1 (cyclin D1)
- CXADR (CXADR cell adhesion molecule)
- ZNF804A (zinc finger protein 804A)
- MYPN (myopalladin)
- MMP12 (matrix metallopeptidase 12)
- RPS14 (ribosomal protein S14)
- YWHAB (tyrosine 3-monooxygenase/tryptophan 5-monooxygenase activation protein beta)
- MYL12A (myosin light chain 12A)
- SCLT1 (sodium channel and clathrin linker 1)
- PCDH7 (protocadherin 7)
- TOP2A (DNA topoisomerase II alpha)
- OXR1 (oxidation resistance 1)
- RPL32 (ribosomal protein L32)
- RPL5 (ribosomal protein L5)
- MTAP (methylthioadenosine phosphorylase)
- ATP5F1B (ATP synthase F1 subunit beta)
- HSPD1 (heat shock protein family D (Hsp60) member 1)
- TMEM41B (transmembrane protein 41B)
- ERBB4 (erb-b2 receptor tyrosine kinase 4)
- NFE2L2 (NFE2 like bZIP transcription factor 2)
- EIF2AK1 (eukaryotic translation initiation factor 2 alpha kinase 1)
- S100A10 (S100 calcium binding protein A10)
- ZNF217 (zinc finger protein 217)
- CALM1 (calmodulin 1)
- GJA1 (gap junction protein alpha 1)
- TMEM123 (transmembrane protein 123)
- EDARADD (EDAR associated via death domain)
- CLPTM1L (CLPTM1 like)
- RPL37A (ribosomal protein L37a)
- TEAD1 (TEA domain transcription factor 1)
- DCBLD2 (discoidin, CUB and LCCL domain containing 2)
- SQSTM1 (sequestosome 1)
- HNRNPH1 (heterogeneous nuclear ribonucleoprotein H1)
- NPM1 (nucleophosmin 1)
- YWHAZ (tyrosine 3-monooxygenase/tryptophan 5-monooxygenase activation protein zeta)
- RPLP2 (ribosomal protein lateral stalk subunit P2)
- RPS5 (ribosomal protein S5)
- RPS19 (ribosomal protein S19)
- RPS16 (ribosomal protein S16)
- DPYD (dihydropyrimidine dehydrogenase)
- LARP1 (La ribonucleoprotein 1, translational regulator)
- PARK7 (Parkinsonism associated deglycase)
- KIF5B (kinesin family member 5B)
- NOLC1 (nucleolar and coiled-body phosphoprotein 1)
- RPL38 (ribosomal protein L38)
- CAVIN1 (caveolae associated protein 1)
- RPL27A (ribosomal protein L27a)
- ACTR2 (actin related protein 2)
- ANXA1 (annexin A1)
- ROCK2 (Rho associated coiled-coil containing protein kinase 2)
- PLK2 (polo like kinase 2)
- GM2A (ganglioside GM2 activator)
- H3-3B (H3.3 histone B)
